Organism: Homo sapiens
Source: Enrichr library LINCS L1000 Chem Pert
Set type: genes differentially expressed after treatment with a drug or compound
Resource: https://clue.io/

Up-regulated or higher (99):
- ADH5 (alcohol dehydrogenase 5 (class III), chi polypeptide)
- ADRA1A (adrenoceptor alpha 1A)
- ADRA2A (adrenoceptor alpha 2A)
- ADRA2B (adrenoceptor alpha 2B)
- ADRB3 (adrenoceptor beta 3)
- AFF1 (ALF transcription elongation factor 1)
- AGTPBP1 (ATP/GTP binding carboxypeptidase 1)
- AGTR2 (angiotensin II receptor type 2)
- AK2 (adenylate kinase 2)
- AKT3 (AKT serine/threonine kinase 3)
- ALOX5AP (arachidonate 5-lipoxygenase activating protein)
- ARHGAP33 (Rho GTPase activating protein 33)
- ARHGAP35 (Rho GTPase activating protein 35)
- ARID1A (AT-rich interaction domain 1A)
- ART3 (ADP-ribosyltransferase 3 (inactive))
- ASB8 (ankyrin repeat and SOCS box containing 8)
- ASCC3 (activating signal cointegrator 1 complex subunit 3)
- ATP2A3 (ATPase sarcoplasmic/endoplasmic reticulum Ca2+ transporting 3)
- ATP5F1D (ATP synthase F1 subunit delta)
- ATP6V0E1 (ATPase H+ transporting V0 subunit e1)
- AURKA (aurora kinase A)
- BCAP29 (B cell receptor associated protein 29)
- BMP1 (bone morphogenetic protein 1)
- CAPN1 (calpain 1)
- CASP6 (caspase 6)
- CAST (calpastatin)
- CCNA2 (cyclin A2)
- CCNF (cyclin F)
- CDH2 (cadherin 2)
- CDK16 (cyclin dependent kinase 16)
- COMT (catechol-O-methyltransferase)
- CREBL2 (cAMP responsive element binding protein like 2)
- CXCR1 (C-X-C motif chemokine receptor 1)
- CYLD (CYLD lysine 63 deubiquitinase)
- CYP1A2 (cytochrome P450 family 1 subfamily A member 2)
- CYTH1 (cytohesin 1)
- DDB2 (damage specific DNA binding protein 2)
- DEFB1 (defensin beta 1)
- DMWD (DM1 locus, WD repeat containing)
- DPT (dermatopontin)
- DYNC1LI2 (dynein cytoplasmic 1 light intermediate chain 2)
- EHD2 (EH domain containing 2)
- EIF1AX (eukaryotic translation initiation factor 1A X-linked)
- EPHX2 (epoxide hydrolase 2)
- EPS15 (epidermal growth factor receptor pathway substrate 15)
- ERG (ETS transcription factor ERG)
- ERG28 (ergosterol biosynthesis 28 homolog)
- FAM184A (family with sequence similarity 184 member A)
- FRZB (frizzled related protein)
- GCAT (glycine C-acetyltransferase)
- GINS3 (GINS complex subunit 3)
- GTF2H2B (general transcription factor IIH subunit 2B (pseudogene))
- HCCS (holocytochrome c synthase)
- HCG4B (HLA complex group 4B)
- HIGD1B (HIG1 hypoxia inducible domain family member 1B)
- HOXA6 (homeobox A6)
- HPCAL4 (hippocalcin like 4)
- IDH3A (isocitrate dehydrogenase (NAD(+)) 3 catalytic subunit alpha)
- IER3 (immediate early response 3)
- IL17RC (interleukin 17 receptor C)
- INPP5D (inositol polyphosphate-5-phosphatase D)
- IQCK (IQ motif containing K)
- KCNJ12 (potassium inwardly rectifying channel subfamily J member 12)
- KCTD5 (potassium channel tetramerization domain containing 5)
- KIR3DL3 (killer cell immunoglobulin like receptor, three Ig domains and long cytoplasmic tail 3)
- L1CAM (L1 cell adhesion molecule)
- LDHC (lactate dehydrogenase C)
- LYRM1 (LYR motif containing 1)
- NPEPL1 (aminopeptidase like 1)
- NPY4R (neuropeptide Y receptor Y4)
- NR0B1 (nuclear receptor subfamily 0 group B member 1)
- NRTN (neurturin)
- NUBP2 (NUBP iron-sulfur cluster assembly factor 2, cytosolic)
- P2RY14 (purinergic receptor P2Y14)
- P4HA2 (prolyl 4-hydroxylase subunit alpha 2)
- PDGFA (platelet derived growth factor subunit A)
- PGM1 (phosphoglucomutase 1)
- PKIG (cAMP-dependent protein kinase inhibitor gamma)
- PKLR (pyruvate kinase L/R)
- PKP3 (plakophilin 3)
- POU3F2 (POU class 3 homeobox 2)
- PRDM5 (PR/SET domain 5)
- PREPL (prolyl endopeptidase like)
- PRP4K (pre-mRNA processing factor kinase PRP4K)
- RABL6 (RAB, member RAS oncogene family like 6)
- RBCK1 (RANBP2-type and C3HC4-type zinc finger containing 1)
- REEP4 (receptor accessory protein 4)
- SFN (stratifin)
- SGF29 (SAGA complex associated factor 29)
- SLC14A2 (solute carrier family 14 member 2)
- SOX11 (SRY-box transcription factor 11)
- SPACA9 (sperm acrosome associated 9)
- TACC2 (transforming acidic coiled-coil containing protein 2)
- TIPARP (TCDD inducible poly(ADP-ribose) polymerase)
- UTP25 (UTP25 small subunit processome component)
- WNT7A (Wnt family member 7A)
- WSB2 (WD repeat and SOCS box containing 2)
- ZZEF1 (zinc finger ZZ-type and EF-hand domain containing 1)
- ZZZ3 (zinc finger ZZ-type containing 3)

Down-regulated or lower (86):
ACAT1, ACO2, ADH1B, ADO, ALDH7A1, ANKRA2, AP3D1, APBB2, ARHGAP11A, ARHGAP25, ARMC9, ASRGL1, ATG3, BCLAF1, BCR, BLCAP, C1orf115, CACNB1, CALM1, CALML5, CALR, CDC40, CENPC, CEP131, CHD7,
CHD8, CNIH1, CRB1, CRYZ, CSGALNACT2, CUL5, DBP, DCAF8, DGCR6L, DHRS9, DKC1, DSG2, ECPAS, EIF3M, EML3, FGA, FTSJ1, GAPDH, GDPD5, GGA1, GMFB, GRN, H2BC8, H3C11, HDGFL3,
HGD, HLA-B, IKBKB, IKBKE, IMPDH1, IQSEC3, KIFBP, LGR4, LHX1, MSH6, NOP14-AS1, NOSIP, NPHS1, NPHS2, NUP133, NUP62, PIGB, PLK1, POP4, PRR16, PTMA, RADX, RFX5, RITA1, RNMT,
RRP8, SH3BP5, SHC1, SLC5A6, SSBP2, TESK1, THAP11, WDR83OS, ZNF79, ZNHIT3, ZNHIT6

Gene list: CPC013 SKB 24H-BRD-K50140147-10.0
